Organism: Homo sapiens
Source: Enrichr library LINCS L1000 Chem Pert
Set type: genes differentially expressed after treatment with a drug or compound
Resource: https://clue.io/

Up-regulated or higher (117):
HSPA1A, PRKCH, BAG3, GZMA, IRX5, TSPYL5, HSPD1, NEFH, H2AX, KIF20A, GREB1, RASGRP1, ZNF292, SV2C, ATP2B4, HECA, GPR88, MAGED1, SELENBP1, ARG2, MYH10, UFM1, TSPAN13, HSD17B11, GNLY,
BID, UCP2, KLHDC10, TRBC1, ABCC4, HSPA6, ZSCAN31, ME1, HSP90B1, DNAJB1, CDK19, RPL31, NEB, SHTN1, TRAC, DNAJA1, NDRG1, TRPS1, HP, P4HA2, FAM8A1, ACSL3, GAS1, PHACTR2, CKS2,
RCN1, CYFIP2, RCAN2, NCOA1, DLGAP5, SPON2, GATA3, HSPB8, ZNF91, SLC39A6, CREB1, AURKA, QPRT, PIK3R3, TBC1D9, EGFL6, PCBD1, SCUBE2, RORA, NOTCH2NLA, HBD, WFS1, FTH1, KDM3A, TBL1X,
IL2RB, MLLT11, CCNB2, MAOB, MAOA, HSPE1, HACD3, HSPA8, CITED2, CXCL13, ADI1, IQGAP2, GOLM1, COL4A5, BNIP3L, HSPH1, H2BC8, ADAM10, GPC3, STK26, TMEM45A, FXR1, PRKAR2B, ASS1, MAGEH1,
NHERF1, GZMB, BBX, MAN2A1, UBE2C, NUSAP1, TMEM97, SOD2, CD8A, GZMH, ARAP2, YPEL5, CCNG2, GNAL, YKT6, CCNG1, KDM5B

Down-regulated or lower (131):
- ACADM (acyl-CoA dehydrogenase medium chain)
- ACTA2 (actin alpha 2, smooth muscle)
- ADIRF (adipogenesis regulatory factor)
- ADORA2B (adenosine A2b receptor)
- ALDH1A1 (aldehyde dehydrogenase 1 family member A1)
- ALDH1A3 (aldehyde dehydrogenase 1 family member A3)
- ALOX5 (arachidonate 5-lipoxygenase)
- AMIGO2 (adhesion molecule with Ig like domain 2)
- AREG (amphiregulin)
- ATF3 (activating transcription factor 3)
- AXL (AXL receptor tyrosine kinase)
- BGN (biglycan)
- CCN1 (cellular communication network factor 1)
- CCN2 (cellular communication network factor 2)
- CCND1 (cyclin D1)
- CDC45 (cell division cycle 45)
- CEACAM5 (CEA cell adhesion molecule 5)
- CEACAM6 (CEA cell adhesion molecule 6)
- COMP (cartilage oligomeric matrix protein)
- CXCL12 (C-X-C motif chemokine ligand 12)
- CXCL14 (C-X-C motif chemokine ligand 14)
- CYTH1 (cytohesin 1)
- DACT1 (dishevelled binding antagonist of beta catenin 1)
- DDB2 (damage specific DNA binding protein 2)
- DLC1 (DLC1 Rho GTPase activating protein)
- DLX2 (distal-less homeobox 2)
- DSP (desmoplakin)
- DUSP6 (dual specificity phosphatase 6)
- EGFR (epidermal growth factor receptor)
- EIF5A (eukaryotic translation initiation factor 5A)
- ELF3 (E74 like ETS transcription factor 3)
- EMP1 (epithelial membrane protein 1)
- EPHA2 (EPH receptor A2)
- EPS8 (EGFR pathway substrate 8, signaling adaptor)
- EREG (epiregulin)
- F2RL1 (F2R like trypsin receptor 1)
- F3 (coagulation factor III, tissue factor)
- FABP5 (fatty acid binding protein 5)
- FGFBP1 (fibroblast growth factor binding protein 1)
- FGFR3 (fibroblast growth factor receptor 3)
- FHL2 (four and a half LIM domains 2)
- FOSL1 (FOS like 1, AP-1 transcription factor subunit)
- GART (phosphoribosylglycinamide formyltransferase, phosphoribosylglycinamide synthetase, phosphoribosylaminoimidazole synthetase)
- GDF15 (growth differentiation factor 15)
- GEM (GTP binding protein overexpressed in skeletal muscle)
- GREM1 (gremlin 1, DAN family BMP antagonist)
- HBEGF (heparin binding EGF like growth factor)
- HES1 (hes family bHLH transcription factor 1)
- ID1 (inhibitor of DNA binding 1)
- ID2 (inhibitor of DNA binding 2)
- ID3 (inhibitor of DNA binding 3)
- ID4 (inhibitor of DNA binding 4)
- IER3 (immediate early response 3)
- IFIT1 (interferon induced protein with tetratricopeptide repeats 1)
- IFIT3 (interferon induced protein with tetratricopeptide repeats 3)
- IGFBP6 (insulin like growth factor binding protein 6)
- IGFBP7 (insulin like growth factor binding protein 7)
- INAVA (innate immunity activator)
- INHBA (inhibin subunit beta A)
- ITGBL1 (integrin subunit beta like 1)
- JAG1 (jagged canonical Notch ligand 1)
- KCNN4 (potassium calcium-activated channel subfamily N member 4)
- KLF4 (KLF transcription factor 4)
- KLF6 (KLF transcription factor 6)
- KRT15 (keratin 15)
- KRT6B (keratin 6B)
- KRT7 (keratin 7)
- KRT81 (keratin 81)
- L1TD1 (LINE1 type transposase domain containing 1)
- LAMB3 (laminin subunit beta 3)
- LIF (LIF interleukin 6 family cytokine)
- LIG1 (DNA ligase 1)
- LMCD1 (LIM and cysteine rich domains 1)
- LSM7 (LSM7 homolog, U6 small nuclear RNA and mRNA degradation associated)
- LY86 (lymphocyte antigen 86)
- LYPLA1 (lysophospholipase 1)
- MAFF (MAF bZIP transcription factor F)
- MAP1B (microtubule associated protein 1B)
- MCL1 (MCL1 apoptosis regulator, BCL2 family member)
- MCM4 (minichromosome maintenance complex component 4)
- MMP19 (matrix metallopeptidase 19)
- MMP7 (matrix metallopeptidase 7)
- MRPL15 (mitochondrial ribosomal protein L15)
- MTHFD1 (methylenetetrahydrofolate dehydrogenase, cyclohydrolase and formyltetrahydrofolate synthetase 1)
- MTHFD2 (methylenetetrahydrofolate dehydrogenase (NADP+ dependent) 2, methenyltetrahydrofolate cyclohydrolase)
- MYC (MYC proto-oncogene, bHLH transcription factor)
- MYO10 (myosin X)
- NTRK2 (neurotrophic receptor tyrosine kinase 2)
- OAS3 (2'-5'-oligoadenylate synthetase 3)
- OLFM4 (olfactomedin 4)
- PDGFD (platelet derived growth factor D)
- PDGFRA (platelet derived growth factor receptor alpha)
- PHLDA1 (pleckstrin homology like domain family A member 1)
- PLAU (plasminogen activator, urokinase)
- PNP (purine nucleoside phosphorylase)
- POLR1G (RNA polymerase I subunit G)
- PRSS2 (serine protease 2)
- PRSS3 (serine protease 3)
- PTN (pleiotrophin)
- REG1A (regenerating family member 1 alpha)
- REG1B (regenerating family member 1 beta)
- RRS1 (regulator of ribosome synthesis 1)
- S100A2 (S100 calcium binding protein A2)
- SCNN1A (sodium channel epithelial 1 subunit alpha)
- SCRG1 (stimulator of chondrogenesis 1)
- SDC4 (syndecan 4)
- SERPINB1 (serpin family B member 1)
- SERPINB5 (serpin family B member 5)
- SERPINE1 (serpin family E member 1)
- SERPINE2 (serpin family E member 2)
- SLC20A1 (solute carrier family 20 member 1)
- SLC39A14 (solute carrier family 39 member 14)
- SMAD7 (SMAD family member 7)
- SNAI2 (snail family transcriptional repressor 2)
- SOX9 (SRY-box transcription factor 9)
- SPHK1 (sphingosine kinase 1)
- SPRY2 (sprouty RTK signaling antagonist 2)
- STK38L (serine/threonine kinase 38 like)
- STX1A (syntaxin 1A)
- SYBU (syntabulin)
- TFPI2 (tissue factor pathway inhibitor 2)
- TGFBI (transforming growth factor beta induced)
- THBD (thrombomodulin)
- TIMP3 (TIMP metallopeptidase inhibitor 3)
- TIPARP (TCDD inducible poly(ADP-ribose) polymerase)
- TLR4 (toll like receptor 4)
- TM4SF1 (transmembrane 4 L six family member 1)
- TNFRSF12A (TNF receptor superfamily member 12A)
- UPP1 (uridine phosphorylase 1)
- VSNL1 (visinin like 1)
- YWHAH (tyrosine 3-monooxygenase/tryptophan 5-monooxygenase activation protein eta)

Gene list: LJP005 HS578T 24H-geldanamycin-10
